BA-92-CZ75_0.01uM
Homo sapiens, Harmonizome dataset NIBR DRUG-seq U2OS MoA Box Gene Expression Profiles

Dose=0.01uM (Novartis)

Set type: drug perturbation
Association: gene-drug perturbation associations by differential expression of gene following drug perturbation
Measurement: gene expression by RNA-seq

Increased expression (5):
PPDPF, UBA52, FAU, RPL28, RPS29

Decreased expression (4):
TUSC1, SNX11, PIMREG, ID1
